CPC012 PC3 6H-ossk 645668-10.0
Homo sapiens, Enrichr library LINCS L1000 Chem Pert

Set type: genes differentially expressed after treatment with a drug or compound
Resource: https://clue.io/

Up-regulated or higher (60):
- ARRB2 (arrestin beta 2)
- ITGB3 (integrin subunit beta 3)
- ABCA1 (ATP binding cassette subfamily A member 1)
- IFNA2 (interferon alpha 2)
- PHGDH (phosphoglycerate dehydrogenase)
- CAPRIN1 (cell cycle associated protein 1)
- AASS (aminoadipate-semialdehyde synthase)
- BSPRY (B-box and SPRY domain containing)
- CORO1A (coronin 1A)
- AMZ2 (archaelysin family metallopeptidase 2)
- HADHA (hydroxyacyl-CoA dehydrogenase trifunctional multienzyme complex subunit alpha)
- AMDHD2 (amidohydrolase domain containing 2)
- TMEM97 (transmembrane protein 97)
- EGFR (epidermal growth factor receptor)
- LILRB3 (leukocyte immunoglobulin like receptor B3)
- SMNDC1 (survival motor neuron domain containing 1)
- RPA1 (replication protein A1)
- TMEM258 (transmembrane protein 258)
- KCND3 (potassium voltage-gated channel subfamily D member 3)
- PMM2 (phosphomannomutase 2)
- AP1S1 (adaptor related protein complex 1 subunit sigma 1)
- NQO2 (N-ribosyldihydronicotinamide:quinone dehydrogenase 2)
- ACOX1 (acyl-CoA oxidase 1)
- ACAA2 (acetyl-CoA acyltransferase 2)
- HSP90B1 (heat shock protein 90 beta family member 1)
- USP6NL (USP6 N-terminal like)
- AMT (aminomethyltransferase)
- ZNF586 (zinc finger protein 586)
- MTERF3 (mitochondrial transcription termination factor 3)
- ATP5MJ (ATP synthase membrane subunit j)
- GYG2 (glycogenin 2)
- RITA1 (RBPJ interacting and tubulin associated 1)
- SKIC2 (SKI2 subunit of superkiller complex)
- CTBP1 (C-terminal binding protein 1)
- ATXN2L (ataxin 2 like)
- SMC1A (structural maintenance of chromosomes 1A)
- RFC5 (replication factor C subunit 5)
- KLHL21 (kelch like family member 21)
- HSPH1 (heat shock protein family H (Hsp110) member 1)
- ALDH3A1 (aldehyde dehydrogenase 3 family member A1)
- APOE (apolipoprotein E)
- FOXC2 (forkhead box C2)
- NR0B1 (nuclear receptor subfamily 0 group B member 1)
- HLF (HLF transcription factor, PAR bZIP family member)
- CALM3 (calmodulin 3)
- ALDOB (aldolase, fructose-bisphosphate B)
- HLTF (helicase like transcription factor)
- NR0B2 (nuclear receptor subfamily 0 group B member 2)
- DICER1 (dicer 1, ribonuclease III)
- DAP (death associated protein)
- FN1 (fibronectin 1)
- HEMK1 (HemK methyltransferase 1, mitochondrial release factors N(5)-glutamine)
- NREP (neuronal regeneration related protein)
- IGHM (immunoglobulin heavy constant mu)
- HNF4G (hepatocyte nuclear factor 4 gamma)
- AKAP9 (A-kinase anchoring protein 9)
- PTK2B (protein tyrosine kinase 2 beta)
- DTL (denticleless E3 ubiquitin protein ligase adapter)
- AKAP8L (A-kinase anchoring protein 8 like)
- G3BP2 (G3BP stress granule assembly factor 2)

Down-regulated or lower (17):
- MVB12B (multivesicular body subunit 12B)
- DAG1 (dystroglycan 1)
- ADGRL4 (adhesion G protein-coupled receptor L4)
- GINS3 (GINS complex subunit 3)
- L1CAM (L1 cell adhesion molecule)
- ID4 (inhibitor of DNA binding 4)
- GM2A (ganglioside GM2 activator)
- DR1 (down-regulator of transcription 1)
- AOX1 (aldehyde oxidase 1)
- ASAP3 (ArfGAP with SH3 domain, ankyrin repeat and PH domain 3)
- IGFALS (insulin like growth factor binding protein acid labile subunit)
- LDLRAP1 (low density lipoprotein receptor adaptor protein 1)
- OGDH (oxoglutarate dehydrogenase)
- CD7 (CD7 molecule)
- CDK16 (cyclin dependent kinase 16)
- ALDH3A2 (aldehyde dehydrogenase 3 family member A2)
- BNIP3L (BCL2 interacting protein 3 like)
